PSMA5
Homo sapiens, Harmonizome dataset LINCS L1000 CMAP CRISPR Knockout Consensus Signatures

proteasome (prosome, macropain) subunit, alpha type, 5. The proteasome is a multicatalytic proteinase complex with a highly ordered ring-shaped 20S core structure. The core structure is composed of 4 rings of 28 non-identical subunits; 2 rings are composed of 7 alpha subunits and 2 rings are composed of 7 beta subunits. Proteasomes are distributed throughout eukaryotic cells at a high concentration and cleave peptides in an ATP/ubiquitin-dependent process in a non-lysosomal pathway. An essential function of a modified proteasome, the immunoproteasome, is the processing of class I MHC peptides. This gene encodes a member of the peptidase T1A family, that is a 20S core alpha subunit. Multiple alternatively spliced transcript variants encoding two distinct isoforms have been found for this gene. [provided by RefSeq, Dec 2010] (NCBI Entrez Gene Database, 5686)

Link: https://ncbi.nlm.nih.gov/gene/5686
Set type: gene perturbation
Association: gene-gene associations by differential expression of gene A following perturbation of gene B
Measurement: gene expression by L1000 assay

Increased expression (250):
S100A9 MLLT11 S100A8 LTF HMOX1 AKR1C2 S100P CXCL8 GABARAPL1 CLU AQP3 AKR1C1 ABHD4 SCGB2A2 SCPEP1 CDKN1A TUBB2A SERPINA1 ATF3 LYPD3 HSPA1A CFB MAP1LC3B S100A7 SAT1
TCN1 SCGB2A1 CRYAB CEACAM6 C3 YPEL5 ME1 LCN2 AKR1C3 PERP DEFB1 KRT23 DRC9 VLDLR KRT6A MT1X CSTA SERPINB5 WFS1 NDRG1 CYP1B1 NEU1 KRT14 SCGB1D2 ADM
PSMD4 TUBA4A CX3CR1 NEBL PI3 HSPB8 LGALS8 CLDN10 AZGP1 SERPINB2 TUFT1 MIR22HG BAMBI CLTB CTSD PIR G0S2 SLC39A8 ISG20 GADD45A EMC3 IFI27 TRIM29 SLPI CD55
KRT16 HSPA4L GJA1 KRT6B DNAJB9 RCAN1 RIPK2 PSAP TNFAIP6 SQOR BAG3 BLMH HTRA1 UCHL1 KRT5 GCH1 TNFRSF10B GRN ABLIM1 CXCL5 IFRD1 C1S AP1G1 PSMD2 HLA-B
BLVRB PDZK1IP1 RUNX1 MAN2B1 PFKFB3 TUBB2B LORICRIN ELL2 S100A12 UFD1 CYB5R1 OLR1 AQP1 DNAJC2 DNAJB2 SLC18A1 TNFAIP3 DNAJC12 GABRP RRP12 SLC2A5 MSRB1 HBD ZBTB43 ACSL1
TMEM45A SLC31A2 FOXC1 WIPI1 ZNF394 YBX3 RBM34 HSPA9 BTG1 GLA SQSTM1 GUCY2C AZU1 HSPA6 BTF3P11 JMJD6 ZFP36 NAMPT NSDHL ITGAV PPL TSPYL2 TACSTD2 OSER1 OFD1
ELANE COQ10B EIF2AK3 DST CHI3L2 MATN2 FASTKD5 GPR137B SYBU DEFA4 CEMIP ARAP2 EPHX1 ACOT13 F3 NTRK2 GCLM SULT1A1 PRDX1 CEBPB RAB21 SOD1 RANBP9 SOD2 STK17A
ECM2 UBXN4 CASP7 LGMN TIMP4 SIK1 MFAP3L CBR3 KRT15 HP KRT17 BPGM NAT1 HLA-F TPD52L1 SGK1 HSPA2 TP53BP1 MSX1 KLHL21 PSMD12 ACADVL BLNK HBP1 NQO2
UCP2 SLC6A14 RAB9A BCL2A1 PPP1R15A MMP7 CNTN1 PELI1 CNOT4 PSMC2 SFRP4 SLC7A7 AKR1B10 DDIT3 RNF114 IFNGR1 IL2RG MTCH1 PLAUR IP6K2 SLC30A1 FAM8A1 DEFB4A OGA ATP6V0E1
MAFB STOM RNASE3 MYO6 GLRX BSDC1 HSPA12A PHF1 NXF1 IGHMBP2 FGF1 RRAGD TP63 ADAM28 PALMD MARCHF3 CST1 ABHD5 CEACAM1 TNFSF10 CRABP2 LAMC2 RET SERPINH1 VCP

Decreased expression (249):
CDC20, FIS1, ELOVL6, TSPAN4, GALE, DLGAP5, PSRC1, NMU, POLE2, PPP3CA, MYBL1, JCHAIN, AURKB, MAD2L1, HMMR, KIF18B, RRS1, CHKB, TRMT5, STMN1, CCNB2, INSIG1, LUM, TRIP13, UBE2C,
RACGAP1, KIF20A, BIRC5, TST, SKP2, IFITM3, ACTG2, PDGFC, KRT19, RAMP1, CDK1, POLR2L, PLA2G2A, RBM3, AKR7A2, PLK1, LY6E, CRIP2, TGM2, PRKCB, CDC42EP3, CDCA3, NEK2, ASPM, PXMP2,
TPSAB1, NETO2, HMGN2, COQ2, NUCKS1, AURKA, LSM5, RPA3, CCNA2, LMNB1, TOP2A, CDCA4, CRIP1, LGALS1, BUB1, RNASEH2A, SOX11, MRPL20, TMEM158, IFITM2, DDAH1, ESPL1, DCK, IFITM1, NDN,
GINS1, TACC3, KIF4A, CENPF, MBOAT7, CDKN3, PLN, ADO, NPM3, NDC80, NRGN, SUCLG2, ARMCX2, MELK, KIF11, SFRP1, TMSB15A, DES, FOXM1, FBXO5, LMO3, SNX7, RMI1, NPTX2, DPYD,
LSM6, PRIM1, HELLS, CCNB1, CCNF, PTP4A3, CEP55, FEZ1, GTSE1, MRPS16, PIMREG, SEPTIN11, ZDHHC4, CIT, A2M, TBL1X, DTYMK, MRPL12, FABP6, RNF144A, THAP12, PTTG1, ENC1, VRK1, RERE,
DCXR, SST, HMGB2, ID1, SHMT2, MDFIC, NSL1, CAMKK2, PRDX2, ID2, LDOC1, PEX10, IGFBP4, SH3BP4, FXYD6, SLC35E2B, ACP5, KANK2, TGFB1I1, H2AC25, CD320, SLC25A24, LGALS4, OIP5, ACTN1,
HADHA, USP13, HPGD, CIRBP, VPS72, HMGB3, FKBP1B, NUP37, PPA2, BTBD3, CLEC10A, FST, NBL1, NELL1, RIOX2, COL4A6, NLRP2, HMGA2, TMEM106C, AXL, COMMD8, KRCC1, SVIL, ZNF318, CDC7,
ITGA6, RHOBTB3, PDE9A, LGALS13, DPM3, SRSF1, SRP9, GALNT3, TAX1BP3, PTGER2, TMEM126B, DEPDC1, CTNNAL1, NR2F1, PBK, DET1, RIPOR2, GSPT2, USP1, SNRPE, INPP5A, ATF1, UGT2B17, IPO9, PRKDC,
CAD, CD9, LMNB2, PPP3CB, PFKL, SRM, FBXL14, CAMK2N1, KIF15, CDCA8, CLCA1, ZBED5, MRTFB, RNASE1, AUTS2, MYH11, SPINK4, VEZF1, SLC2A4RG, COA3, SPC25, TIPRL, MRPL3, CAMK1, TYMS,
MCUB, GNG10, CDC25B, FLNB, MRPL23, IGFBP2, IARS2, STEAP1, HPF1, TK1, PRKACB, FOXF1, HACD1, GINS2, COA4, ILK, TMEM223, RAB38, PTGIS, HNRNPD, CKAP2, STK39, NSD2, PPP1R14B
